Metyrapone
Homo sapiens, Enrichr library LINCS L1000 Chem Pert Consensus Sigs

Set type: genes differentially expressed after treatment with a drug or compound
Resource: https://maayanlab.cloud/sigcom-lincs/#/Download

Up-regulated or higher (249):
MLF1, SIM2, ERLIN1, HMMR, MINK1, ECI2, LZTS3, LAMP5, HMG20B, MICALL2, LRRFIP1, KLK6, CRABP2, WFDC2, CLEC11A, CIAO3, CDC20, AMACR, GPX7, SERPINB4, AHNAK, ATF5, NME5, S100A11, PTTG1,
IARS2, CEP55, MPRIP, SRPX, SLC24A3, RAMP1, SOX17, RBBP8, NCAPD3, E2F3, LAMA5, CXCL1, ARHGEF6, PTDSS1, IMPA2, FOXD1, UCP2, HIGD2A, IGFBP5, NPR1, PROM1, TST, CNOT4, APPL1, EPN2,
AREL1, DRC8, STEAP1, CCDC88A, MUC16, FERMT1, LCN2, HIP1R, CHL1, CHFR, ABAT, AEBP1, MRPS16, NOP56, THAP12, MFSD12, ANP32B, TCAF1, PDGFRA, TACSTD2, KRT1, LYPD1, AHCY, B4GALT5, TAF15,
HAL, TRIM28, RPS26, BGN, IL1R1, HOOK2, KLK10, UGCG, TENM4, EPB41L2, ATP5ME, LIMS1, COG2, GRAMD1C, VAPA, TXNDC9, COX6B1, NOTCH3, PLCL1, TCTA, ESR1, TKTL1, CCNE2, CANT1, PMEPA1,
HDAC4, ZNF185, SIK3, ZW10, ANO1, NMU, IRX5, EYA2, BRD8, MGP, LY75, CLDN10, BMP7, PTPRE, XPNPEP1, COL3A1, TECR, TAF1D, CYTL1, BACE1, ERBB4, ORMDL2, PLAAT1, MMP7, NPY,
ST14, TACC3, FOXG1, FAM120A, ATRN, ACAD8, SERPINB6, CDH2, PRSS21, HAS2, WDTC1, FCHO1, POLR2A, KRT14, CLOCK, CDKN2C, FGFR3, IL1RAP, SOX12, MRPS2, CLIP2, CA12, HGF, DNALI1, PSD3,
DEFB1, FASTKD5, RAI2, LEPR, EVI5, IFNAR2, FLG, GOLM1, GREB1, CRY1, RLN1, LDLRAD4, SF3A2, AKAP7, RASGRP1, SELPLG, MAOB, RBP1, PLK1, CSPP1, NYNRIN, SHCBP1, NCAN, MSX1, PTPN13,
MXRA5, CPT1A, DIRAS3, SCNN1A, LGALS3, GRB14, OXTR, NPAS3, FAM168A, SUSD4, TOMM34, NDRG1, MSLN, IGFBP2, ALDH1A2, SLC44A1, KCNN2, SPAST, NAT1, HOXC6, ATP1B3, GNG7, GLB1L2, ENDOD1, EFNB2,
SHROOM2, SORL1, NDP, COQ8A, AREG, RBKS, TMOD1, RFC5, CYBA, EVA1B, MATN2, GPC5, RHCG, AAMDC, TBCB, PPDPF, GPR17, CLTB, GPSM2, EFHD1, ADD3, EMX2, INSR, FBXO11, ARL3,
MAP1A, COL6A1, SERPINB3, BPHL, POLR2I, CAMKK2, DAAM1, CRIP1, SUSD5, HIVEP2, ABHD2, EIF5B, PITX1, PPP4R1, PPFIBP1, WT1, NPTX2, PLSCR3, THYN1, SPRR1B, ZC3HAV1, MPC1, MMP16, PAEP

Down-regulated or lower (246):
IFI27, GGT1, MMP12, STAM, TMEM47, GSTA1, FABP4, GPR37, TYMP, SLC16A1, HLA-DQA1, KMO, ORM1, S100A8, ADIRF, ISG15, ISG20, PLK2, AKR1C2, FN1, ARPP19, NUPR1, MDFIC, MARCKS, SPRY2,
DHDDS, GPX2, IFITM1, OLFML2A, IRF9, IFI6, SCD, ENPP2, RBBP4, SERPINF1, RTN1, ADH1B, ATG3, RAB32, CLIC4, NADK, KLF4, HSPH1, PLPP3, NREP, ANOS1, FEZ1, TRIM2, SHMT2, SERPINI1,
PLS3, AK4, RNF6, MPHOSPH8, LMO3, HHEX, AKR1C1, TMEM158, GLUL, PJA1, CDK4, PLIN2, RHOH, SLC15A3, MME, DUSP1, GPRC5A, SH3BGRL, HILPDA, CD83, GPRC5C, PGRMC2, RAB1A, GBP1, CYBB,
P2RX4, FGF13, SOD2, RRAS2, JCHAIN, SGK1, CDKN1A, TLR2, ZNF12, ATF3, RASA1, CAV1, FTH1, TFAP2A, ITGA6, TG, GNG11, PPP1R15A, ITGA7, LY96, GPNMB, PGC, PAX6, TCEAL9, CALD1,
NLRP2, MX1, RSAD2, PDIA3, SCARB2, CITED2, PNMA2, RPS6KA5, LGALS2, SELENBP1, CXADR, IFIT3, PCK2, SMPDL3A, SOX9, EPAS1, PSMD10, CXCL10, CD86, TPD52, OSBPL10, FPR3, DUSP10, ASS1, FOXF2,
PLA2G4A, DNAJA3, ASNS, PPIB, RTN2, PIGR, PIR, NELL2, CASP1, APOBEC3A, SLAMF7, HSPA6, IL32, ACKR3, CDK9, DLG1, CXCL13, UGP2, SNX10, CLC, ARMCX3, SLC3A2, PSAP, IER5, EIF5A,
ABCG2, SWAP70, SLC7A7, AP1S2, SERPINA1, CNN3, PTGER4, GJA1, TBC1D31, SQOR, HERPUD1, ADAMDEC1, GADD45A, NCK1, DKK3, CD14, FAM13A, BSG, ITPR3, ZNF652, ZNF91, NR3C1, PEG10, BACH1, DNAJA2,
TLR4, TRIM22, GSDME, CHIC2, NAMPT, UTRN, PIK3CA, ZNF586, ROBO1, AZGP1, HMGCS1, IDO1, CYB561, STOM, HMOX1, LCP1, PDE8B, ADM, PARM1, SUPV3L1, CHP1, RBM3, AKR1C3, DIO2, DDIT4,
KANK1, FHL1, CCL8, TF, TMEM259, DPYSL2, PPL, DDIT3, IFI44L, GREM1, PEA15, MNDA, CXCL9, ETS2, ALCAM, NTRK2, SLC7A11, CES1, GANAB, BASP1, EIF2S3, AKAP12, TNFSF10, ERBIN, S100P,
TRIB3, CFD, PHLDA2, TSPAN31, SLC38A1, FGL2, CXCL11, COPS2, RSL24D1, CSTA, TNIK, APOL6, CD48, GCH1, NVL, STAT2, PON3, SAT1, DCLK1, UBQLN2, CD36
